Organism: Homo sapiens
Source: BioGRID ORCS
Library: Human CRISPR Library v.1.1 (CRISPRn, knockout, Cas9)
Format: Pool, negative selection
Genes scored: 17995
Analysis: BAGEL
Hit criterion: Score.1 (Bayes Factor) > 0.0
Study: Behan FM (2019), PMID 30971826

Hits (1501):
YARS1, WEE1, WDR77, UBL5, UBE2I, TUBGCP4, THOC2, TBC1D3F, SS18L2, SRSF3, SRSF2, SRP54, SNRPG, SNRPF, SNRPE, SNRPD3, SNRPD1, SNRPA1, SF3B5, SF3B3, RRM1, RPSA, RPS4X, RPS3, RPS28,
RPS23, RPS21, RPS20, RPS19, RPS18, RPS15, RPS14, RPS12, RPL5, RPL37A, RPL34, RPL31, RPL3, RPL19, RPL18A, RPL15, RPL13, RPA3, RPA1, RHOQ, RGPD6, RBX1, RANGAP1, RAN, RAD17,
PUF60, PSMD6, PSMB2, PSMA6, PSMA3, PRPF38A, PPP2CA, PPIA, POLR2L, POLR2K, POLR2F, POLR2B, POLR2A, PLK1, PHF5A, PHB2, PFDN6, NUP160, NPIPA5, SNU13, NEDD8, NCAPD2, CIAO3, NAA38, MED6,
MED11, MAT2A, MAD2L1, LYRM4, LSM5, KIF23, KIF11, IPO13, IGBP1, IARS1, HSPE1, HSPD1, HSPA9, HNRNPK, H2BC15, H2BC9, H2BC7, H2AC14, GTF2E2, GTF2B, FAM86B1, EIF3F, EIF3B, EIF1AX, EEF1A1,
DYNC1I2, DTL, DHX9, DHDDS, DARS1, CPSF3, COPS5, CKAP5, CDK1, CDC27, CDC16, CCT6A, CCT3, BIRC5, BCL2L2-PABPN1, BANF1, AURKB, ATP6V0C, ABCE1, ARIH1, RBBP4, DDX56, NARS1, YRDC, RPL17,
PSMB3, POLD1, NAA50, RAD51, SARS1, SMU1, CHEK1, CENPM, WDR33, VCP, CPSF2, NSL1, CCNK, ESPL1, ABCB7, PRPF19, LSM7, CCT8, RPL11, RBMX, SPC24, LSM2, CCND1, RACGAP1, RPL23,
PRMT5, HMGCS1, PRELID3B, HINFP, POLR3A, PSMB6, CDC7, NUP93, ANAPC1, UBA52, CSE1L, NUP155, SF3A3, SENP6, RPS11, LUC7L3, RPS15A, SPC25, SOD1, POLR1F, TOP2A, GINS2, TUBGCP3, RPAP1, GPN2,
SF3B2, RPL24, PSMA2, PRPF31, RPS7, ORC6, RPL27A, KCMF1, HAUS1, YBX1, NUBP1, PHB1, CARS1, CDC23, RPLP2, SBDS, RPLP1, PSMD11, SMC4, RPL12, H3C14, LSM3, H2BC3, ANAPC10, NCAPG,
WWTR1, SF3B6, EFTUD2, CCT4, OGT, LTO1, SF1, CENPW, SNAP23, LARS1, COPB2, NUTF2, ELOC, HNRNPL, RPS8, POLR2G, YJU2, MED22, SNRPB2, TAF6, SRSF7, PSMC3, RPL8, PLK4, RPA2,
EIF4A3, MFAP1, CTDP1, PSMD12, COPB1, PSMB4, RTEL1, PAM16, SGO1, EIF3D, DYNLRB1, QARS1, INTS11, H2BC11, ALDOA, TTC1, TUBB, POLR2C, RPL36, THOC5, UBR4, ERCC3, ERVW-1, SRSF1, RPL36A,
CRNKL1, SEC61A1, TPR, AARS1, RPL32, PAFAH1B1, XAB2, HAUS4, RIOK2, PCNA, NEDD1, NOP58, ATP6V1A, PLGLB2, MMS19, POLR2E, NCBP2, ANKLE2, POLA2, TAF1, CNOT3, INTS9, POLR2H, TANGO6, SLU7,
LSM4, RPL21, PPP1R12A, SNRNP35, MARS1, TSR2, ECD, RPL22, FDX2, TOPBP1, WDR43, SEM1, PSMB5, SRBD1, DHX15, MAGOH, UBTF, PSMA7, ACTR10, ATP6V0D1, ENY2, CENPC, PPWD1, MED30, DEFB4A,
SNW1, CLP1, FNBP4, EEF1B2, ACTL6A, PRC1, XRCC6, PSMB1, SMG6, CSTF3, PPIL4, SDE2, PKMYT1, PSMC4, MIS12, UFD1, RPL10A, DEXI, COPS6, BUB3, KAT8, DAD1, CENPK, DDB1, PSMA5,
CENATAC, MCM7, NIP7, RHEB, ATR, IMP3, MDN1, SUPT16H, EIF2B2, GLRX3, CHMP2A, NCBP1, NSF, CDT1, TSG101, HEATR1, NUP88, RCC1, DTYMK, EEF2, FAU, PPIAL4G, ALG1L1P, SDAD1, DNAJA3,
CCNA2, MED20, GNL3, SRPRA, INCENP, MT1E, RRN3, IPO11, PRELID1, EIF3A, RFC5, MED4, AQR, HSCB, NIFK, SRRM1, CDK9, DUT, KIN, RBM14, GTPBP4, RACK1, AURKA, PRPF8, FBXO5,
ERH, GINS1, RBM17, PRPF38B, ACO2, PSMG4, UXT, NUS1, RPL7, MCM3AP, TSLIG1, TRAPPC3, EIF4E, PSMC6, PSMD3, ZCCHC9, KIF18A, PHAX, EIF3M, USP5, SKP1, NOP16, RPS5, UBE2M, NAT10,
EAPP, ECT2, NUP133, RTF2, KARS1, NRF1, RSL24D1, NUDT21, LAS1L, DDX5, DDX47, PMPCA, RPL6, PMF1, NUF2, PPP4C, POLR3B, AKIRIN2, FBXW11, EIF2B4, PSMD13, HNRNPH1, CENPE, RUVBL2, POLD2,
COPS8, TACC3, TARS1, HAUS7, RNF113A, SNRNP27, PCBP1, HAUS3, TAF1B, GSPT1, GTF2H1, RBBP6, PABPN1, RPS16, PRIM1, GRPEL1, EIF2S3, LCE2A, WDR70, UBE2C, PSMD2, CHMP7, RABGGTB, PRPF4, NPLOC4,
PSMB7, SRP19, EIF1, PFDN2, GTF2A2, SPDL1, RPL7A, KANSL2, POLR2D, NGDN, SNRPD2, HUS1, TCP1, MTBP, PSMD4, RPL14, TXNL4A, SF3A2, RPS9, EIF3I, CDC123, CCT2, PFDN1, ALYREF, CDC73,
GAPDH, CTR9, RRM2, KPNB1, GTF2E1, TICRR, TXN, PDCD7, ACTR6, TFIP11, U2AF2, MPHOSPH10, RPL26, CDC5L, NSA2, SNAPC3, CSNK2B, GGTLC2, H3C15, ZMAT5, NKAP, NAPA, EIF3CL, POLD3, MAD2L2,
NPAT, ANAPC4, VIRMA, H2BC4, RRP12, MTREX, TRIM49D1, PPP1R8, LEMD2, LSM11, DIMT1, GTF2H2, EIF2S1, RPL18, PSMD14, SRSF11, COPA, ILF3, CIAPIN1, TERF1, EIF3G, SYMPK, SMS, RNPS1, BUD23,
RPL23A, CLNS1A, H3C13, PPP1CB, EPRS1, DONSON, WDR74, MED28, UPF2, SNAPC1, ARCN1, U2AF1, CSNK1A1, SSRP1, STRAP, THOC7, CDC26, GAK, SNRPB, SART3, NRDE2, CDC20, BUD31, UPF1, CDK7,
USPL1, LONP1, RSL1D1, ATRIP, CLTC, SNAPC4, ZPR1, POLE, CAPZB, POLR2I, MCM2, TTC27, CDC42, H2AC15, ZBTB11, ACTG1, UTP15, RAC1, VPS25, TAF1C, EIF2B3, GARS1, MED31, RPL4, GPN1,
PPAN, MOB4, ATP6V1B2, HAUS5, DHX37, SF3A1, TPT1, WDR46, WDR1, BRF1, ATP5F1A, MYC, RPL30, TUBGCP6, TXNL4B, DYNC1H1, GPS1, CCT7, MED27, RPL13A, PREB, RPS13, EXOSC9, ARL2, PGAM4,
ARHGAP11B, RPF2, SAP18, SEC13, FARSB, MMS22L, EXOSC4, ELP3, WDHD1, CDK11A, ATXN10, FECH, GBF1, RPLP0, SSU72, MED17, SMNDC1, COPS2, RFC4, SPRTN, BCLAF1, NUDC, NDC80, CIAO2B, RUVBL1,
CENPN, NUP85, URI1, NVL, THOC3, TNPO3, SLC9B1, ISCU, EIF4G2, ZNHIT2, PSMD1, SMC1A, SKIC8, XAGE3, CHAF1A, TRA2B, DDX54, RABGGTA, DDX10, CDC45, SAP30BP, CCNH, TBCA, SBNO1, RAE1,
GUK1, PPP2R1A, ATP6V1E1, RNGTT, RPS24, SMC2, ZFP36L1, UBAP1, GEMIN7, BCAS2, NUP214, VRK1, RFC3, SNAPC2, PPP1R7, HDAC3, SNRNP25, GTSE1, MED21, PRMT1, CHAF1B, ATP2A2, CFAP298, FARSA, POLR3E,
METTL14, XPO1, DHX16, RPS10, RPL7L1, RPS25, GPKOW, IFITM3, COPZ1, H2AC16, RPS27A, ATL2, RPP38, TUBGCP2, INTS8, KIFBP, VARS1, HAUS8, HCFC1, WARS1, PPP1R11, COPS4, PYROXD1, UBA1, BRIX1,
MRTO4, PSMG3, TRAPPC8, PPP1R10, H2BC18, CIT, TUBGCP5, DEFB103B, LYRM7, IARS2, INTS7, TIMM13, POP5, ORC1, TRIM37, POMP, HAUS6, WBP11, MEPCE, MCM10, DDX18, YAE1, SRRT, PWP2, MCL1,
TLK2, CLSPN, RRP9, BOP1, H2BC13, RNF4, SF3B4, RNMT, FCGR1A, PRAMEF6, PMF1-BGLAP, NOL10, BORA, STX4, TIMELESS, ANAPC5, LCE1E, SNRNP200, SEH1L, SEC61G, SUPT6H, RAD51C, KIF14, SPAG5, DPPA3,
USP39, POLA1, TAF1A, RPS6, DHFR2, RPS2, PSMA1, POLE2, DDX41, SPOUT1, GTF3C1, SDHC, PNN, CHERP, ARGLU1, POLR1C, HAUS2, TBL3, INTS4, AHCTF1, YJU2B, CNOT7, EXOSC6, INTS3, RPE,
EIF4A2, PSMG1, RPP14, RPAP2, RAD1, RBM39, SUGP1, H3-4, NUDT4, CCAR1, UBA3, ATP6V1G1, USP17L5, FKBP1A, TOP1, RAD21, ANLN, INO80, MCRS1, TAF1D, RARS1, MAK16, DDX21, SUPT5H, TBCB,
ATP6V1H, HMGN5, PTPN11, TRAPPC1, LCE1F, RNPC3, EIF5, CAND1, UBE2V1, DDX49, UTP20, RBMXL1, LSM10, ZNF285, PDCD11, GTF3C2, ATP6V1D, SCFD1, MED26, DBR1, FBL, TPTE2, EIF3C, NOTCH2NLA, MCM6,
H2BC6, HNRNPU, EXOSC3, INTS2, NOL12, RASA4, EXOSC7, RPS19BP1, SNRNP70, TRAPPC2, SUPV3L1, CCDC59, TAF12, DDX6, SASS6, CDC37, CKS2, DDX20, DNTTIP2, INTS12, UTP6, PRPF39, RIOK1, TONSL, WDR75,
HMGCR, NAPG, SYF2, USP18, PSMG2, HNRNPC, MASTL, TAF7, FSAF1, XRCC5, TIMM9, PSMD7, PISD, EIF6, FAM32A, ATP5F1B, H2AC17, CLASRP, BRF2, ETF1, GTF2H2C, NXF1, UTP25, RAP1B, IK,
NOL6, CRKL, USP1, CENPI, DTWD1, EIF5A, CCT5, ZBTB35, PRAMEF5, ADAR, TIMM22, TRMT11, TMEM183A, FADD, DKC1, EIF4A1, PSMA4, RAMAC, ATP6AP2, DCTN3, PRPF6, KRTAP5-10, EIF2S2, POP4, CDC40,
SMC5, TRAPPC11, SMC3, NUP98, NUBP2, ACTR1A, NXF2, RBM25, RPAIN, CENPT, CPSF6, TUT1, AKR1B15, RPL27, SETD1A, NOP56, SSX4, CENPL, RPL38, DCTN5, STX18, POP1, GTF2H3, MED18, NMD3,
C2orf76, RPF1, CDK12, CRCT1, PTTG1, YKT6, DSN1, ATF2, MRPS21, KANSL1, GTF2A1, CWC22, THAP5, RRP7A, POTEJ, TFRC, USP37, LSM12, UBB, KIF4A, NPM1, OPA1, EIF2B5, YY1, PRPF40A,
DDX46, PAF1, LETM1, U2SURP, THOC1, KIF20A, ZWINT, FDPS, TIPIN, MAP3K7, MCM3, DCTN6, BYSL, MYBBP1A, TOMM40, RBBP5, KRTAP19-6, DDX39B, LIMS3, LMNA, CACTIN, RBM22, PCID2, GPN3, PDRG1,
PTPN23, TOMM20, SFPQ, DPH3, SNRNP40, GTF3C3, SUCLA2, TTI1, CCDC86, NOP14, PDCD6IP, KANSL3, TUBA1C, VCY, NOP2, NOL9, AKTIP, RCL1, LCE2B, SIN3A, TARDBP, PCBP2, DNAJC17, OTOP1, NUP50,
LTV1, CENPA, ISY1-RAB43, WDR18, TMSB15A, BRD2, PGGT1B, PPIL2, KRTAP4-11, EIF1AD, SOX9, UTP11, RPL35A, TUBA1B, ABCF1, BTF3L4, ELP4, ERCC6-PGBD3, SACM1L, HYPK, PSMC1, MZT1, H2BC21, POLR2M, BRD4,
RASA4B, BRD8, ELOB, RRS1, TIMM10, RINT1, CEP192, UBE2S, TMEM123, DMAP1, PLRG1, ARMC7, SLC25A33, LCE2C, ALG6, IREB2, H2BC8, DDX27, MRPS10, ZNF273, PPP6R3, XPOT, GABPA, CDCA8, KNL1,
RRP15, WDR3, YEATS4, YPEL5, PNISR, SMC6, BMS1, OLA1, ERCC2, WDR5, TCERG1, CHMP6, PNPT1, ELAC2, MED1, GSAP, DSCR4, RBM10, PRR13, EWSR1, ACTR2, NAA10, DCTN2, H2AX, INTS1,
PRPF3, CHM, ELP5, SART1, HSBP1, RBM48, SRCAP, DDX52, ZNF143, KCTD9, RNF168, GEMIN6, ACTR8, DDX24, MED9, DEFB128, PRP4K, SKA1, FBLIM1, E2F6, POM121C, MCM5, EIF2B1, MPPE1, CPSF4,
CFHR3, LCE3D, DENR, RAP1A, IGLON5, NT5C3A, WDR73, ARHGAP11A, OGA, GEMIN5, HMGA1, DHX8, TAF2, FAR2, TTK, PLAC9, TSR1, H2BC5, NOL7, METAP1, GSK3B, CNOT1, PTK2, DEFB123, GNL3L,
POLR1E, PRPF18, RRAGC, RBM28, KRTAP5-11, RMP64, KRTAP9-4, NACA, ISY1, FCF1, EIF5AL1, ESCO2, LDHA, RALBP1, TVP23C, CNEP1R1, GINS4, TOMM22, AP2S1, GEMIN8, TMEM92, MFN2, NOM1, SLC25A38, TRIM77,
TRAPPC5, SLC30A9, GTF2H4, VTI1B, NUFIP1, NDUFB3, GGTLC1, EIF3H, TRRAP, RTCB, MCTS1, RPL26L1, RNF8, CEP55, TBL1XR1, HIGD1A, POLR3F, SLTM, GGNBP2, NUP58, RBMX2, FAHD2A, COX20, AFG3L2, ZNHIT1,
BDP1, NUP43, CINP, PPP1R14B, REV3L, SMG5, ESS2, DGCR8, HIGD2A, PTMS, KPNA4, CTCF, LCE1A, TIMM44, ZNF207, ZNG1A, ZNG1C, TCEAL7, DDA1, HSPE1-MOB4, LCE2D, CASTOR3P, TRIAP1, PPP4R3A, FOXK1,
ELP6, BANP, CSTF1, LGALS9, IPO7, COX17, ARPC3, PSMC2, LMNB1, PABPC1, EIF4B, CDK5RAP3, PPP2R3C, BIRC2, TGS1, TGFBR1, GINS3, H2AC6, UBE2NL, FAM25A, ICE1, POLR1B, NME2, EXOC3, WDR82,
DEPDC1, NEK2, LLPH, LSM6, APC, NOC4L, PDCL3, NOC2L, PRDX3, TTF1, ZC3H3, YWHAE, RANBP2, CMTR1, BUB1B, POLE3, UTP18, LIN52, CHCHD4, PQBP1, RAD9A, STX5, DNMT1, H3C1, GNL2,
ATP5F1D, BCL2L1, CUL1, UQCRH, TRMT112, HSP90B1, MIX23, MBTPS2, PAK1IP1, FOSL1, SNUPN, CD8B, IFNE, SUPT20H, VOPP1, DNAJA1, RLIM, GOLGA6A, H4C14, CWC25, FAHD2B, LIN28A, METTL3, EXOG, WBP1,
ALG11, SLC26A3, PES1, MED19, SLC25A3, SLC6A8, ILF2, ADH5, EIF4G1, TVP23C-CDRT4, EIF5B, RBM8A, EIF3E, SNAPC5, NCAPD3, ANAPC2, TBCD, EEF1G, MRGBP, MBNL1, CEND1, NUP205, PPP1R2, GPR161, UROD,
SON, VDAC1, ZNF335, SPDYE1, POLR3K, MT1B, ISG20L2, RAB40A, EXOSC2, KMT5A, SRSF10, RCN1, RFC2, EIF3J, RBM44, SMAD2, KNSTRN, IMP4, EIF1AY, FAM86C1P, ZFC3H1, DNAJC8, SRP9, PAXBP1, SCAF4,
HNRNPF, HARS1, RNF103-CHMP3, KRTAP5-6, XRN2, CPSF1, TIMM17A, RNF145, TAF5, H2AC12, DDX59, SUMO1, LSM14A, MIS18BP1, GTF3A, RTF1, ZBTB12, PFDN5, H2AZ1, POLR1A, HJURP, FAM91A1, CMKLR2, CNOT9, ATP6AP1,
ARMC10, B3GALT4, SREK1IP1, TRNAU1AP, CTDNEP1, TDP1, ARL8B, WDR36, TMA7, PA2G4, RPL37, POLR1H, PNO1, ANAPC11, RPL39L, GPHRA, TOP3A, SMG1, TUBG1, SHOC2, KIF22, NOB1, SVBP, GTF2F2, S100A7A,
TXNRD1, TOR1AIP2, HYDIN, CDC6, SUZ12, MRPL50, NLE1, SFR1, INS, GGT1, NT5DC1, RTN4IP1, CUL4B, SPCS3, RFPL2, COX7B, TMEM242, THAP1, TRIQK, CNTN1, LENG1, CEBPZ, ATP5F1C, RPL35, NUP62,
ZNF567, RPTOR, KRTAP4-8, TRAF2, DAP3, GMNN, TXK, DSTN, EEF2KMT, TRAPPC4, EDDM3B, RBM7, HBS1L, EXTL3, AP2M1, EGR2, TCP11X2, CSDE1, CACYBP, DHX35, SKA2, UBA6, CHAC2, FCER1A, GTF2F1,
NCAPG2, APIP, KRTAP12-4, ZNF85, GEMIN4, TAF8, SLC35B1, RFPL4A, CFAP20, SMARCE1, MTOR, POLR3H, WFDC9, SLC25A5, COMMD8, YTHDC1, PGAM1, RRP1, KRTAP4-7, DHFR, FXN, NSUN7, AKR1D1, UTP4, ZNF141,
SAE1, GLRX5, SLC7A6OS, HCN2, DHX36, FRG2B, SRFBP1, SC5D, ENPP3, MRPS18C, DDX23, NIPBL, MED29, ZFR, WAPL, 729574, VPS28, UBE2N, UTP23, HERC1, NUCLEOLIN, SELENOK, HAPLN2, HTATSF1, KDM2A,
KAT2A, ATP5MGL, ZNF2, HMGB1, SMIM3, GRB2, DCLRE1B, BACC1, EXOSC8, UBE2W, UBE3A, UBE2D2, ATXN7L3, RDM1, CIP2A, ZNF559, ARPP19, SNRPC, MRPL34, PRKAG1, PGBD3, PRKACA, TMA16, INTS10, KRTAP21-1,
UGT2B15

Screen: Cell-essential genes in HCC38
Genes with a Scaled Bayesian Factor (BF) greater than 0 were identified as fitness genes (hits) for this cell line in this CRISPR screen. The modified BAGEL analysis computed gene-level BFs by the sgRNAs by averaging them instead of summing them. A 5% FDR threshold was used.
Cells: HCC38 (Mammary Gland Tumor Cell Line)
Setup: Timecourse, 14 Days
Phenotype: cell proliferation
